Organism: Homo sapiens
Source: Enrichr library LINCS L1000 Chem Pert
Set type: genes differentially expressed after treatment with a drug or compound
Resource: https://clue.io/

Up-regulated or higher (52):
- CHKA (choline kinase alpha)
- SNCA (synuclein alpha)
- CENPI (centromere protein I)
- CASP10 (caspase 10)
- GRID2 (glutamate ionotropic receptor delta type subunit 2)
- C5 (complement C5)
- APOBR (apolipoprotein B receptor)
- ARHGAP25 (Rho GTPase activating protein 25)
- EMC7 (ER membrane protein complex subunit 7)
- HAS1 (hyaluronan synthase 1)
- TRIM13 (tripartite motif containing 13)
- FGA (fibrinogen alpha chain)
- ADCY2 (adenylate cyclase 2)
- ARID1A (AT-rich interaction domain 1A)
- ITGA6 (integrin subunit alpha 6)
- FBXL12 (F-box and leucine rich repeat protein 12)
- CAMSAP2 (calmodulin regulated spectrin associated protein family member 2)
- CRADD (CARD and death domain containing adaptor protein)
- SH3BP5 (SH3 domain binding protein 5)
- C2CD5 (C2 calcium dependent domain containing 5)
- ERLIN1 (ER lipid raft associated 1)
- CCR9 (C-C motif chemokine receptor 9)
- CDHR1 (cadherin related family member 1)
- PPP6R1 (protein phosphatase 6 regulatory subunit 1)
- ATF4 (activating transcription factor 4)
- ARHGAP26 (Rho GTPase activating protein 26)
- HSD17B11 (hydroxysteroid 17-beta dehydrogenase 11)
- AK2 (adenylate kinase 2)
- UTP25 (UTP25 small subunit processome component)
- FAM149B1 (family with sequence similarity 149 member B1)
- CDC40 (cell division cycle 40)
- ITGA5 (integrin subunit alpha 5)
- ASRGL1 (asparaginase and isoaspartyl peptidase 1)
- ATP2B1 (ATPase plasma membrane Ca2+ transporting 1)
- BHLHE40 (basic helix-loop-helix family member e40)
- GREM2 (gremlin 2, DAN family BMP antagonist)
- NPC1 (NPC intracellular cholesterol transporter 1)
- APEH (acylaminoacyl-peptide hydrolase)
- CTBP2 (C-terminal binding protein 2)
- PRKAG2 (protein kinase AMP-activated non-catalytic subunit gamma 2)
- AP3S2 (adaptor related protein complex 3 subunit sigma 2)
- ADH5 (alcohol dehydrogenase 5 (class III), chi polypeptide)
- DHRS12 (dehydrogenase/reductase 12)
- FBXO11 (F-box protein 11)
- RRP8 (ribosomal RNA processing 8)
- DAPK1 (death associated protein kinase 1)
- SLC5A6 (solute carrier family 5 member 6)
- NR3C2 (nuclear receptor subfamily 3 group C member 2)
- LOX (lysyl oxidase)
- PHKB (phosphorylase kinase regulatory subunit beta)
- AOX1 (aldehyde oxidase 1)
- AMACR (alpha-methylacyl-CoA racemase)

Down-regulated or lower (48):
- BICD2 (BICD cargo adaptor 2)
- COX7C (cytochrome c oxidase subunit 7C)
- MPP3 (MAGUK p55 scaffold protein 3)
- ECEL1 (endothelin converting enzyme like 1)
- BLTP1 (bridge-like lipid transfer protein family member 1)
- AHNAK (AHNAK nucleoprotein)
- GFI1B (growth factor independent 1B transcriptional repressor)
- AMH (anti-Mullerian hormone)
- CCNK (cyclin K)
- CEP57 (centrosomal protein 57)
- STAT5B (signal transducer and activator of transcription 5B)
- BCKDHB (branched chain keto acid dehydrogenase E1 subunit beta)
- CDC16 (cell division cycle 16)
- GPATCH3 (G-patch domain containing 3)
- PRDM4 (PR/SET domain 4)
- ADRA1A (adrenoceptor alpha 1A)
- BABAM2 (BRISC and BRCA1 A complex member 2)
- NR4A3 (nuclear receptor subfamily 4 group A member 3)
- CXCL2 (C-X-C motif chemokine ligand 2)
- PRKCI (protein kinase C iota)
- RAB4A (RAB4A, member RAS oncogene family)
- TIMM17B (translocase of inner mitochondrial membrane 17B)
- PTMA (prothymosin alpha)
- MELK (maternal embryonic leucine zipper kinase)
- FXYD3 (FXYD domain containing ion transport regulator 3)
- HUS1 (HUS1 checkpoint clamp component)
- IFT81 (intraflagellar transport 81)
- FLAD1 (flavin adenine dinucleotide synthetase 1)
- NR4A2 (nuclear receptor subfamily 4 group A member 2)
- FSD1 (fibronectin type III and SPRY domain containing 1)
- ADAM5 (ADAM metallopeptidase domain 5 (pseudogene))
- GAS7 (growth arrest specific 7)
- NALF2 (NALCN channel auxiliary factor 2)
- EED (embryonic ectoderm development)
- OXCT1 (3-oxoacid CoA-transferase 1)
- ARL1 (ARF like GTPase 1)
- TRPM3 (transient receptor potential cation channel subfamily M member 3)
- PSME2 (proteasome activator subunit 2)
- CAD (carbamoyl-phosphate synthetase 2, aspartate transcarbamylase, and dihydroorotase)
- PMEPA1 (prostate transmembrane protein, androgen induced 1)
- KIFBP (kinesin family binding protein)
- AXIN1 (axin 1)
- ASB8 (ankyrin repeat and SOCS box containing 8)
- CLCN7 (Cl-/H+ antiporter 7)
- CDK10 (cyclin dependent kinase 10)
- LAMA3 (laminin subunit alpha 3)
- EIF5A (eukaryotic translation initiation factor 5A)
- CBFA2T2 (CBFA2/RUNX1 partner transcriptional co-repressor 2)

Set: CPC015 A549 24H-ivermectin-10.0
